# TRICHLOROETHYLENE 6575 mouse GSE24278 sample 3314

Organism: Mus musculus
Source: Enrichr library Drug Perturbations from GEO
Set type: genes differentially expressed after treatment with a drug or compound
Resource: http://www.ncbi.nlm.nih.gov/geo/

Up-regulated or higher (328):
Ly6m, Fam222a, Stac3, Antxr2, Palmd, Pced1b, Rnf125, Catsper3, Racgap1, Rsad2, Serpina12, Rnf152, Map10, Lrrc71, Hsd17b7, Acaa1b, Mpp7, Slc23a2, Slc41a2, Fam25a, Acot3, Eci1, Xlr3c, Rn28s1, Or5d47,
Vmn1r79, Arhgef39, Ehbp1, Ptgfr, Aldh1a3, Hmgcs1, Igdcc4, 4933416I08Rik, Flt3, Abcb4, Klk4, Rpl14, 9030625N01Rik, Pbk, Inhbe, Smad9, Hic2, 4930448O17Rik, Pmch, Cyp4a10, 5730409L17Rik, Aurkb, Ropn1l, Sh3bgrl2, Sema5b,
Fabp5, G0s2, Zfp389, Rnf186, Nat8f1, Hbb-y, Pzp2, Zfp647, Ttll6, 1700018B24Rik, Myc, Pls1, Oaz3, Ctsc, Oacyl, Cpt1b, Ddi2, Mcm4, Axin2, Slc18a1, Tmsb15l, Plk2, Rtp4, Evx2, 8030488J09RIK,
Adgrl3, Vnn1, Mmd, Tbx3, Nlrp12, Cyp4a14, Usp13, Atp11a, Igkv4-86, 1110019B24Rik, Cyp4a31, 2010003D24Rik, Actl7a, Emilin3, Cdkn1a, Il1rn, B130040O20Rik, 9830163H01Rik, Mx1, Notch2, AY036118, C730036E19Rik, Ms4a1, Rmrp, Gabra4,
Cenpe, Gbp6, Fgf21, Lrrc39, Rnf10, Atxn2, Uhrf1, Enpp1, Hsdl2, Zic1, Dtl, Tmem98, Pwwp4b, Gse1, B930025P03Rik, Slc6a16, Dnal1, Jag2, Acsf2, Bend3, Gbp3, Casp9, Spon2, Syt10, B3galt2,
Rnf207, Alx3, 4933430I17Rik, Daglb, Tenm3, Zp3, Vmn1r41, Ifit1, Mybph, Pmvk, Cdc20, Tnfaip2, Slitrk4, Gdap10, Sik1, Rnf144a, AW495222, Zfp69, Ddias, 2810032G03Rik, 1700056E22Rik, Slc19a2, 6820408C15Rik, Chaserr, Acot12,
Slc9a3, Saa3, Saa1, Slc23a3, 5830418P13Rik, Ces4a, Gm5577, Phlda1, Insig2, Nkx2-4, Slc6a4, Nr1i2, Krt23, Rpl11, Osgin1, Foxg1, 2610203C22Rik, Nhsl3, 1810008I18Rik, Arhgap32, Wdr72, Zc3hav1l, Hells, Lrrc19, Syt6,
Pola1, Bhlhb9, Lgals4, Acot1, Socs3, Mtnr1a, Dhcr7, Lonrf3, Podnl1, Sack1e, Eml6, Zfp867, Slc22a29, Hunk, Rad51b, Mesp1, Lrrc61, 4921534H16Rik, Dglucy, D930017J03Rik, Msmo1, Acacb, Tmprss4, Cyb561, Prap1,
Nsl1, Hspb3, Mx2, 2010003K11Rik, Aox1, Cyp51, Slc22a26, 4833417J20Rik, Wdr76, Taf15, BC006965, Hao2, D430006K04, Adamts4, Idi1, Unc79, Saa2, Zfp39, Cd55b, Cyb561d1, Rhou, A1cf, C330020G15Rik, Epha2, Rnf148,
4930579F01Rik, Gm11961, Epgn, Madcam1, Or2ak6, Fcer1a, Cenph, Mt2, Sgk2, Slc13a2, Abl2, Ern2, Cntn6, 4930456L15Rik, Mbd5, Scimp, Or2l13, Sp5, Ccdc171, Gm9806, Pot1b, Kiss1, Csta2, Tchh, Zfp521,
Igf1, Fam199x, Dido1, Myh14, Slc35d1, Tas2r118, Lcn10, Or14j6, Or2a54, Zfp11, Xlr4b, 4633401B06Rik, Gm5547, Gja10, Pla2g4e, Nwd1, Nab2, Ncapg, AI661453, Chrna2, Akap14, Hrnr, Lgals6, Cpox, Sqle,
Rab30, 1700048O20Rik, Fam110c, Ncmap, Or8s2, Grhl1, Plekhs1, Prss53, Tlcd4, Shfl, Serinc2, Bsnd, Acox1, Apol9a, Map3k1, Ntsr1, Unc93a, Lhx6, Nek2, Cyp7b1, 4930581F22Rik, Gm3893, 3110070M22Rik, Notch1, Apol10a,
Calhm6, Trmt9b, Dcaf12l1, Ppef2, Zfp14, Bbc3, Gadd45g, Terc, Tfap2e, Adgrf3, Foxq1, H4c16, Max, Ccr3, Lgalsl, Apob, Asap2, Spry4, Atxn1l, 1700019A02Rik, Aldh3a2, Zfp862-ps, Shcbp1, Scn1a, Gtse1,
Sncg, Helz2, 4932439E07Rik

Down-regulated or lower (271):
Rarres1, Ctsb, Pcdhb14, Tdo2, Calu, B230217O12Rik, Acy1, Cltrn, Il12rb1, Mfap5, Ntrk1, Tff3, Myl1, Serpina4-ps1, Dgat2, Arf5, Nxpe3, Or4e5, Alas1, Dzip1l, D18ERTD232E, Kitl, Ces1d, Trib2, Mrps12,
Slc22a22, Zap70, Scn1b, Ckm, Gm15247x, Lonrf2, Srpra, Pira6, Cabp2, Nepn, Capn6, BC064078, Tcp10b, Ugt2a1, Abi3bp, Jun, Ranbp10, Gstt1, Gjb1, P4hb, Myot, Btla, Lama1, Tpm2, Rdh18-ps,
Uxs1, Angptl2, Pa2g4, Rbp7, Hspa5, Itk, Vcam1, Ppp1r3c, Stc1, Tiam2, Siglech, Rfx2, Hyou1, Sprr1b, 1700001O22Rik, Cacna1s, Chst7, 2310002L09Rik, Ankrd55, Cd84, Mypn, Pfn4, Acss3, 9230104K21Rik, Or4c35,
Ggt5, Pstpip2, Rnf180, Asl, Efhc2, Bmp2, Mmd2, Crygc, C6, Homer2, Crym, Ttc22, Itga2b, Fsip1, Klra2, Lpin1, Clec7a, Plau, Slc10a6, Cyp7a1, Klf13, Tmigd1, Cacna1h, Dlgap5, Tmem182,
Dmbx1, Tfrc, Bmp8a, Perm1, Pfkfb3, Cyp3a44, Fcna, Ctsk, Tlx1, Slc2a4, Calr, Zfp970, Ppp1r3g, Popdc3, Rgs5, Rd3, Tnfrsf21, Xndc1, Gdf15, Psmd13, Acmsd, Ces1h, Sdhc, Trgv2, 5430405H02Rik,
2210418O10Rik, Hsph1, Slc10a2, Slco1a5, Ren2, Kntc1, H1f5, Colec10, Arg1, Mcub, Txlnb, Clec2d, BC021614, Ppp1r3a, Usp5, Gpr135, Cebpa, Mtus2, Nts, Txnip, Slc26a10, Hspa8, Fkbp5, Pias4, Pan2,
Clec1a, Tnnt1, Myo3b, Lama4, Ntf5, Nfkbia, Ccn2, Col19a1, Oit3, Pdzd2, Drp2, Syt17, Olig3, Dhrs7, Renbp, Anxa6, Ankrd2, BC048546, 8030498J20Rik, Odad3, Akr1c20, Enho, Rasgef1b, Art1, Ugt2b38,
Tmem242, 6030422H21Rik, Hspa1b, Prxl2a, Ino80b, Noct, Cox6b2, Caskin1, Amd1, Cebpb, Itgb8, Rgs1, Hpn, Cuzd1, Mgat4a, Cd200r1, Adgrl4, Klra21, Cyp2c37, Srrt, Hsf2, Prr5, Pdlim3, Per1, Hhip,
Nrep, Tgm1, Khk, Arf1, Serpina9, Casp3, Brca1, Pklr, Trmo, Slco1a4, Or4c12b, Guca2a, Sptlc3, Bsg, Zfp809, Raet1e, Ace2, Serpina3i, Myod1, Efemp1, Usp2, 5830407P18Rik, Cdh15, Vgll4, Ttn,
Mettl1, Nampt, 4921504A21Rik, Crygn, Cct6a, Skida1, Cyp2b10, Gmppb, Cish, Tsc22d3, Ms4a4d, Tbx15, Rpl3l, Myf6, Get3, Spmip3, Jph1, Or4c110, Manf, Ubc, Tmem107, AY761184, Thrsp, H4c9, Grem2,
Ren1, Cthrc1, Orm2, Fmo3, Alg12, Ido1, Cyp2c40, Ppib, Nol10, Hbq1a, Amd2, Rpl3, Isoc2a, 2310035P21Rik, Glt8d2, Spire1, Jaml, Pcyt1b, Or4p23, A330106F07Rik, Gjd2os

Study: GSE24278
